Set: pioglitazone rattus norvegicus gpl341 liver gds3850 chdir
Species: Rattus norvegicus
Database: Enrichr library Drug Perturbations from GEO 2014
Study: GDS3850
Set type: genes differentially expressed after treatment with a drug or compound
Resource: http://www.ncbi.nlm.nih.gov/geo/

Up-regulated or higher (101):
- Clu (clusterin)
- Kng1 (kininogen 1)
- mt-Cytb (cytochrome b, mitochondrial)
- Fgg (fibrinogen gamma chain)
- Oat (ornithine aminotransferase)
- Fmo3 (flavin containing dimethylaniline monoxygenase 3)
- Ctsl (cathepsin L)
- Serping1 (serpin family G member 1)
- Ech1 (enoyl-CoA hydratase 1)
- Spink1 (serine peptidase inhibitor, Kazal type 1)
- Slc27a2 (solute carrier family 27 member 2)
- Rps2 (ribosomal protein S2)
- Phyh (phytanoyl-CoA 2-hydroxylase)
- Ugt1a5 (UDP glucuronosyltransferase family 1 member A5)
- Selenop (selenoprotein P)
- Fgb (fibrinogen beta chain)
- Cp (ceruloplasmin)
- Acox1 (acyl-CoA oxidase 1)
- Cyp2c13 (cytochrome P450, family 2, subfamily c, polypeptide 13)
- Pigr (polymeric immunoglobulin receptor)
- Eef1a1l1 (eukaryotic translation elongation factor 1 alpha 1 like 1)
- Sds (serine dehydratase)
- Pzp2 (PZP alpha-2-macroglobulin like 2)
- Cfi (complement factor I)
- Slc38a4 (solute carrier family 38, member 4)
- Pck1 (phosphoenolpyruvate carboxykinase 1)
- Cyp2c23 (cytochrome P450, family 2, subfamily c, polypeptide 23)
- Serpina3n (serpin family A member 3N)
- Itih4 (inter-alpha-trypsin inhibitor heavy chain 4)
- Apoa5 (apolipoprotein A5)
- Upb1 (beta-ureidopropionase 1)
- G6pc1 (glucose-6-phosphatase catalytic subunit 1)
- Cyp2d5 (cytochrome P450, family 2, subfamily d, polypeptide 5)
- Rnase4 (ribonuclease A family member 4)
- Rup2l1 (urinary protein 2 like 1)
- Rps29 (ribosomal protein S29)
- Cyp4a3 (cytochrome P450, family 4, subfamily a, polypeptide 3)
- Cyp2b2 (cytochrome P450, family 2, subfamily b, polypeptide 2)
- Glud1 (glutamate dehydrogenase 1)
- Afm (afamin)
- Cyp3a18 (cytochrome P450, family 3, subfamily a, polypeptide 18)
- Echdc3 (enoyl CoA hydratase domain containing 3)
- Atp5pb (ATP synthase peripheral stalk-membrane subunit b)
- Por (cytochrome p450 oxidoreductase)
- Rps2-ps42 (ribosomal protein S2, pseudogene 42)
- F2 (coagulation factor II, thrombin)
- Sdc4 (syndecan 4)
- Hba-a2 (hemoglobin alpha, adult chain 2)
- Serpina3l (serine (or cysteine) peptidase inhibitor, clade A, member 3L)
- Pah (phenylalanine hydroxylase)
- Cps1 (carbamoyl-phosphate synthase 1)
- Sord (sorbitol dehydrogenase)
- Retreg1 (reticulophagy regulator 1)
- C4bpb (complement component 4 binding protein, beta)
- Ifi27 (interferon, alpha-inducible protein 27)
- Igfbp1 (insulin-like growth factor binding protein 1)
- SLCO1A2
- C4b (complement C4B)
- Sult1c3 (sulfotransferase family 1C member 3)
- Asl (argininosuccinate lyase)
- Hspa8 (heat shock protein family A (Hsp70) member 8)
- Cyp8b1 (cytochrome P450 family 8 subfamily B member 1)
- Slc2a2 (solute carrier family 2 member 2)
- Ugp2 (UDP-glucose pyrophosphorylase 2)
- Cpt1a (carnitine palmitoyltransferase 1A)
- C3 (complement C3)
- Aass (aminoadipate-semialdehyde synthase)
- Fn1 (fibronectin 1)
- Cyp2d2 (cytochrome P450, family 2, subfamily d, polypeptide 2)
- Hsd17b11 (hydroxysteroid (17-beta) dehydrogenase 11)
- Acsl1 (acyl-CoA synthetase long-chain family member 1)
- Cyp2e1 (cytochrome P450, family 2, subfamily e, polypeptide 1)
- Fetub (fetuin B)
- Ptp4a1 (protein tyrosine phosphatase 4A1)
- Tm4sf4 (transmembrane 4 L six family member 4)
- Chchd10 (coiled-coil-helix-coiled-coil-helix domain containing 10)
- Cyp3a23-3a1 (cytochrome P450, family 3, subfamily a, polypeptide 23-polypeptide 1)
- Hpd (4-hydroxyphenylpyruvate dioxygenase)
- Fga (fibrinogen alpha chain)
- Slc10a1 (solute carrier family 10 member 1)
- Tmem176a (transmembrane protein 176A)
- Rps18l5 (ribosomal protein S18-like 5)
- Ubb (ubiquitin B)
- Got1 (glutamic-oxaloacetic transaminase 1)
- Tm7sf2 (transmembrane 7 superfamily member 2)
- Kng2 (kininogen 2)
- Ahsg (alpha-2-HS-glycoprotein)
- Gnmt (glycine N-methyltransferase)
- Ces1c (carboxylesterase 1C)
- Rpl37a-ps12 (ribosomal protein L37A, pseudogene 12)
- Rpl10 (ribosomal protein L10)
- mt-Nd2 (NADH dehydrogenase 2, mitochondrial)
- RT1-S3 (RT1 class Ib, locus S3)
- Hsd17b2 (hydroxysteroid (17-beta) dehydrogenase 2)
- Edem1 (ER degradation enhancing alpha-mannosidase like protein 1)
- Cyp2a2 (cytochrome P450, family 2, subfamily a, polypeptide 2)
- Cat (catalase)
- Rpl7a (ribosomal protein L7A)
- Cyp1a2 (cytochrome P450, family 1, subfamily a, polypeptide 2)
- Crp (C-reactive protein)
- Tat (tyrosine aminotransferase)

Down-regulated or lower (123):
Gc, Vtn, Atp5f1e, Hrg, Gbe1, Cmpk1, Thrsp, Mup4l1, Cox7b, Ubd, Lypla1, Cd164, Ndufb9, Ftl1, Dbi, Rps14, Podn, Tmem205, AI008646, Hamp, Cox7a2, Cavin3, Ldha, Sult1b1, Gpx1,
Ndufs5, Cdo1, Pemt, Ambp, Rup2, Ttr, Apoa4, Acadl, Cycs, Cyp2c7, Rarres2, Serpina4, Vkorc1, LOC257642, Ctnnb1, Apoa1, Hes6, Tkfc, BE108670, Atp5mg, Plbd1, Cox6c, Tf, Fth1, Serpinf1,
Rpl9, Amy1, Sod1, Fabp1, Igf1, Apoe, Ugt2b15, Stard10, Orm1, Bhmt, G6pd, Acsl5, Ppa1, mt-Nd3, Aldh1l1, Mug1, Obp3, Tdo2, Etfb, BI295739, Khk, Calm2, mt-Co1, Gsta5, BI278590,
Sdhb, Creg1, Gapdh, Serpina3m, Amy2a3, Cyp2c22, Ethe1, Comt, Atp5f1c, AA945615, Serpina1, Hsd17b6, Cyp2c11, Apoc3, Cth, Cd81, Psmb4, LOC680367, Rpl38, AA892765, Cdc42, Rps3a, Txn1, Ndufv2, Sult1e1,
Pygl, P4hb, Ybx1, Baat, Mbl2, Cox7c, Prdx1, Hao2, Tsc22d1, Apoc4, Pklr, 1371776_AT, Prodh2, Arln, Lipc, Tpi1, Ndufa6, Alb, Fasn, Lcat, Mgst1, Glrx5, Idh1
